Experiment: linc1307 experiment 65
Species: Mus musculus
Database: LncRNA2Target, expression changes after lncRNA knockdown or overexpression

Genes that go up (16):
- Prss50 (serine protease 50)
- Cldn5 (claudin 5)
- Tex19.1 (testis expressed gene 19.1)
- Mapre3 (microtubule-associated protein, RP/EB family, member 3)
- Macroh2a2 (macroH2A.2 histone)
- Tuba3a (tubulin, alpha 3A)
- Sdr42e1 (short chain dehydrogenase/reductase family 42E, member 1)
- Clcnkb (chloride channel, voltage-sensitive Kb)
- Aipl1 (aryl hydrocarbon receptor-interacting protein-like 1)
- Tent5c (terminal nucleotidyltransferase 5C)
- Tgfa (transforming growth factor alpha)
- Dazl (deleted in azoospermia-like)
- Fkbp6 (FK506 binding protein 6)
- Spic (Spi-C transcription factor (Spi-1/PU.1 related))
- Slc11a1 (solute carrier family 11 (proton-coupled divalent metal ion transporters), member 1)
- Slc29a4 (solute carrier family 29 (nucleoside transporters), member 4)
